Organism: Homo sapiens
Source: Harmonizome dataset LINCS L1000 CMAP CRISPR Knockout Consensus Signatures
Set type: gene perturbation
Association: gene-gene associations by differential expression of gene A following perturbation of gene B
Measurement: gene expression by L1000 assay

Increased expression (250):
SSBP2, WDR7, S100P, ATP6V1D, COG7, ANOS1, IFI44L, NEBL, KLK6, TCTA, EGR2, TOX3, LAMP3, ARHGEF3, MAP7, COPS7A, GASK1B, SCNN1A, CSRP3, AKR1B10, MNDA, APOLD1, BMP4, GDF15, PTPRN2,
CTSH, GIMAP6, CXCL10, CXCL1, TXNL1, MMP12, SYT1, ENO2, NARS1, RNF167, ENTPD1, DCLK1, TPM4, FGF13, FGL2, S100A14, PAK1, EPB41L3, RAD23B, NEAT1, ITM2A, IFI27, CEACAM6, GRIA2, GIMAP4,
NAMPT, YWHAH, ALOX5AP, ALDH3A1, ATP8A1, CXADR, ATF3, IRS2, CPA3, EGR1, STAM, SLC1A3, GALNT12, LCK, CLEC7A, PTGS2, LCN2, CEACAM5, FOSB, SATB2, H2BC5, CXCL8, CNTNAP2, AGPS, PEA15,
VLDLR, GATA6, COBL, SORD, GPX2, LTF, RTN1, EGR3, MAGI2, NR2F1, NRCAM, IFI44, SOX9, CD36, TARBP1, MAF, ALDH3A2, CD93, ERMP1, NCF2, PTPRD, GALC, PTGER4, S100A8, STK38L,
NEFH, MAL, RGCC, HBEGF, SERINC5, H2AC6, SPTBN1, TMEM100, LDB2, GPM6B, BTG2, CLEC4A, CHGB, PARM1, NPIPB3, KLK10, NAV3, CCR1, CD69, RHOBTB3, GSTT1, CYTH1, CPE, PI3, FABP5,
YAP1, TLR4, S100A9, SERPINB9, IFIT1, RARRES1, PLPP1, GBP1, CMAHP, LMO3, TMEM47, LIF, RRM2, RCAN1, OLFML2A, ADAMTS5, KCNJ2, RGS1, GREM1, TNFAIP3, LCP2, GBP2, ITPR1, EPHX1, JARID2,
MARCHF3, CANX, RNASE6, VSNL1, CDH5, CHI3L1, GDE1, AMACR, HCP5, RCBTB2, CXCL3, PON2, LPXN, SCG5, FXYD3, SELL, TSPAN7, GAB2, CLIC4, TCN1, IFI6, LGR5, TGFBR2, KHDRBS3, SPATS2L,
NFE2L3, GNA13, EMCN, RNASE1, FYB1, IL1RN, SNX10, TLR1, TRIM22, SPON1, RPS4Y1, FLT1, MACF1, LXN, IFIT3, RHOB, OAS1, TM4SF1, ABHD4, FOSL2, RNF125, DIO2, CCND1, SELENOP, ESRP1,
CXCL13, ARHGEF6, IPCEF1, FOXF1, GPRC5A, SNTB1, IGFBP5, PIP5K1B, SLC6A14, NECAP1, DDX11, PLVAP, ZMAT3, CLEC2B, ASNS, GIMAP5, DDX60, SLC2A3, KYNU, GPR183, SERPINI1, ZKSCAN1, IDH1, PDGFD, SORBS1,
SLC44A4, OPN3, NDRG1, RTP4, PLXNC1, PIEZO2, KLF4, MAP2K6, C1S, NR4A1, SLC39A9, HSD11B1, TFF3, RAMP3, PODXL, GPR37, AHCYL2, MYRF, HIRA, CHN2, GCLC, FLNA, CD86, CNTN1, RNF128

Decreased expression (250):
SPRED2, TIMM22, ADGRG6, MYBL1, TFPI2, HOXC6, TFPI, PDGFRA, AMDHD2, KRT14, DKK1, IGFBP1, MDK, PENK, WASHC4, HOXC10, GAPDH, SDC1, SLC3A1, TGFB1, COMP, PLK1, GNAS, TXNIP, ESR1,
CXCL14, AMIGO2, CYBA, RRAS2, LYPD1, USP13, GNG11, PPP1R3C, GSTM3, MXRA7, MOXD1, VNN1, GNG12, RIPK4, EEF1A2, FBN2, ACAT2, TMEM243, PRKD3, GPX3, IRX5, GPX7, CHEK2, COL6A2, DYNLT1,
TM4SF4, LY6E, IGFBP2, HAMP, PTP4A3, FASN, CHIC2, CRP, SORBS3, TXLNA, PPBP, CASP10, ARMCX6, MYBL2, PIP, RAB29, PCOLCE, NT5E, SLC38A1, RHOD, OAZ1, LTBP2, TEX30, ALDOA, UAP1,
VTCN1, PXMP2, ANPEP, GPX4, GBA3, CLEC1B, PLAAT3, PLAAT1, XIC, APOB, CCNF, DSP, BCHE, FZD2, MMP16, PLXNA1, FST, KCNJ16, WASF1, EHHADH, CBS, GTSE1, PPP1R14B, TIMP1, TP63,
LGR4, ESPL1, SGK1, TSPAN4, ADIRF, CLIC3, ELK3, ECI2, POLR2D, FBLN2, PDCD4, PXDC1, AQP3, EIF3F, MAMLD1, PERP, STAP2, SLC29A2, PITX3, DCXR, GLS, RAMP1, TACC3, TMT1A, POGLUT2,
COL2A1, BANP, BAD, CTBP2, DKK3, LTBP4, COL6A1, EEF1D, ISYNA1, PPP2R3B, HIP1R, ZNRD2, ALB, EMP2, MACROD1, TMEM134, MOK, SLC22A1, SKIC2, SPDL1, SUSD5, ZNF281, FXYD2, DDX21, PF4,
MTCH2, SCUBE2, ALDOB, DLX5, TSPAN13, SELENOW, CDK2AP2, ACAN, RUVBL1, VEGFB, CA12, WTAP, PDHX, SPC25, LOXL1, GET1, CTDSPL, THBS2, ATP5F1D, CENPN, GFUS, SEMA5A, IL1RAP, SCGB2A2, EPS8L2,
ZNF395, MFAP2, FABP6, BANF1, LOX, APOC3, TROAP, NSD2, HMCES, C9, LRRC15, B4GALT2, NBPF10, ADK, LDHA, BICC1, MIS18A, HTRA1, LDOC1, PLA2G4A, LAPTM4B, BBX, TMEM45A, CSK, ANXA4,
CD79B, TBCD, IFNGR2, RPS14P3, SIX1, PPP2R3A, SMR3B, HOXC4, PSMC3, ECM1, UGT2B15, GRAMD1C, AXL, TM4SF20, PDLIM2, JPT2, TUT4, ELOVL2, RNF115, MAP3K7CL, IRX4, ARHGAP29, TELO2, VARS1, AURKB,
TNFRSF25, LIG1, POLE, SHMT1, PRKCSH, WBP1L, CEP131, PRKD1, TRIM28, KCNK2, GAA, FTH1, FHOD1, PLEKHM1, P3H4, CD40, DHRS2, NME3, NVL, HMGA1, EIF5A, RYR1, ISOC1, NFIC, ANKRD11

Gene list: MS4A6A
Link: https://ncbi.nlm.nih.gov/gene/64231
